Organism: Homo sapiens
Source: Enrichr library LINCS L1000 Chem Pert Consensus Sigs
Set type: genes differentially expressed after treatment with a drug or compound
Resource: https://maayanlab.cloud/sigcom-lincs/#/Download

Up-regulated or higher (236):
LPAR6, TSPAN15, ALDH2, IER2, RUFY3, SMPDL3A, ANXA4, TMC5, RELB, GCNT3, CDS1, VNN1, TRAPPC3, HOXB7, GIMAP4, CCL18, PSRC1, VPS37B, SPRY1, PRKACB, SLC35A5, TRMT13, MOCOS, STK39, NDRG2,
KLHDC3, DYNC1LI2, ZNF432, HS2ST1, ALDH1A1, ABCF1, HOPX, BCAS1, PRPF4, PPP2R5E, BIK, ABHD17A, SLC25A12, SNX10, MSL2, TMBIM1, AGPAT5, EXT1, MCFD2, CSNK1G2, MAP7, CXCL1, COL4A5, EFNB2, TGFA,
MSL1, MRPL19, MYO6, CLEC10A, PCGF2, PACSIN2, NIP7, S100A8, PLIN3, PDZK1IP1, CST3, SOAT1, ATG3, DNAJA3, NCKAP1, HOXB2, S100A10, TYMP, WDR7, GOLM1, IFI6, GLOD4, RIN2, TM9SF3, ALDH1A3,
EFHD2, TMEM158, FZD6, DHDDS, PRG2, CDSN, NDFIP1, ETV1, FCER1A, TUBB4B, PLA2G2A, NOP10, SHTN1, ASB13, JUP, S100A9, BCL2L1, RAB27A, IFT57, RTN4, SLC31A2, CXCL11, CD1A, SUPV3L1, MCM9,
GRWD1, S100A7, LTBR, DSG1, SLC4A4, ADM, MANSC1, CCDC92, RGS2, PLXNB2, ADORA2B, IQGAP2, MRM3, DPP4, RCBTB2, EMP3, SGCB, RHOBTB1, CENPU, EGR1, INPP5E, PROM1, ABHD10, PKN2, CXCL8,
HOMER3, SHB, MMP1, PDIA3, TNFSF10, IGF2BP3, FPGS, FCGR3B, LGALS4, THAP10, SCARB2, FBXL5, PHKA1, MINDY1, MT1E, CASP10, TNFAIP2, ANKRD49, ATXN7, PLK2, DFFA, FLG, ISOC1, PSMB3, ADAM9,
RNH1, LGALS2, ANPEP, MINPP1, IL1R2, LY6D, LYZ, CRYBG3, S100A12, DHRS7, SP3, MUC4, NR1H2, CALML5, PPT1, IARS2, LMNB1, FOSL1, ACSL1, AZGP1, REG3A, GRAMD1C, ERBB2, EPB41L4B, HDAC9,
VASP, HOXB6, FGL2, PHLDA1, MYBL1, HOXB13, SORD, FADD, ZDHHC6, QSOX1, PLBD1, DAPK1, CES2, CFTR, STXBP3, TARP, TSPO, IFIT5, SH3BP4, ATP11B, LASP1, CTBP2, EMC6, DOHH, ZNF175,
EFR3A, PRR11, TRAPPC8, ST18, SGK1, FSCN1, ANXA1, SACM1L, VANGL1, MNDA, LCN2, SOCS6, TM4SF4, DPYD, TJP1, RAD23B, PPIB, TOR4A, EVI2A, MYRF, TOX3, BCAR3, MEIS2, RHOB, DMXL2,
REG1B, FZD2, WLS, ALDH9A1, WSB1, EXPH5, CCNB2, KLK3, MTMR11, HMG20B, TYRP1

Down-regulated or lower (247):
STK17A, DIPK1A, ACAT2, PNOC, ALOX5AP, ADH1B, THBS4, FASN, NAPG, CCNG1, SOX4, CXCL14, SSR4, ACBD3, AGT, PRELP, A2M, ZFPM2, MAN2B1, SLC2A5, SCUBE2, THBS2, DEFB1, ANOS1, UBQLN2,
MAGED1, ACAT1, MXRA5, L1CAM, BACE2, ZBED2, LEF1, C3, MUC16, POLR2K, MFAP5, CCND2, XPO7, FKBP11, MFGE8, WFDC2, PDGFRL, SPART, TAPBP, CRLF1, TTC3, VRK2, RIT1, CRABP2, ICAM3,
LAGE3, GATA3, SYT1, MDK, LY6E, SEMA3B, GAS1, NEFM, CFB, UQCRB, SLC39A4, ASPN, CLNS1A, ADAMTS5, LAPTM5, FAM110B, G3BP1, DNAJC12, TNS1, HDGFL3, TFAP2C, KRT7, MAF, OGN, GMFG,
LOX, ADCY1, OLFML3, CYBA, CD200, FXYD5, NCOR2, KRT19, ACKR1, SORBS1, TAF9B, PGD, AKR1C2, PLIN2, GSTM3, B4GALT5, DNAJC2, IFITM1, OLFM1, EHD3, RPL36AL, RBM34, MAGEA3, CYFIP2, HMOX1,
EGFL6, PPP1R16B, GOLT1B, FHL1, GFRA1, CYP4B1, SCD, NID1, ELOC, CP, CBLB, ISG20, THY1, CASK, P4HA1, SELENBP1, SLPI, ATP5F1E, ASS1, SH3BGR, GNAS, GOLGA3, DMAC2L, AEBP1, NDUFB11,
NOS3, EIF2S3, LYPLA1, SLIRP, AAMDC, POSTN, SLC2A1, TMEM50B, ITM2A, FBLN5, PCP4, SEL1L3, ELF3, SST, PDIA6, CRYAB, MAP1A, FGG, ADAMTS1, PUF60, EMX2, MMP10, DDIT4, TMOD1, RBP4,
BHLHE41, STK26, SYNGR3, FCMR, CYP1B1, CORO1A, DOK5, TSPAN13, ADGRG2, SLC24A3, STC1, FOLR1, ID3, GRAMD2B, MSX1, UCP2, HCLS1, GGH, STC2, BAMBI, TFF3, SPARC, MAP4K1, NPY1R, PRDX6,
CFD, PPP1R1A, OXTR, DHCR7, CTSZ, NTRK2, DNAJB9, PTGIS, SETBP1, YIF1A, TUBB2B, SPOCK2, FADS1, TFF1, ARHGEF6, RAD51C, EBP, LAMC2, TFPI2, DYNLT3, EPS8L2, ACTA2, SELENOP, RGCC, LMCD1,
GPI, INHBA, MYLIP, CXCL12, COCH, IFITM2, RRP8, NEDD9, WIPI1, SIRT3, WDTC1, CHST15, GPX7, ALDOC, NPTXR, MSRB2, KRT17, IGFBP5, PRDX2, BAG2, DLD, TENT5A, FABP4, TMT1A, PLAT,
IDI1, CDH1, IFNAR1, SERPINA3, MFAP4, SCGB2A1, CHRDL1, IMPDH2, G0S2, ZC3HAV1, STOM, PIP5K1B, NES, MNAT1, RIDA, COMP, GPX3, ARG2, NOTCH3, ABCB6, TSPYL5, YME1L1

Gene set: Sulfamethoxypyridazine
